# BRD-K24671931

Organism: Homo sapiens
Source: Harmonizome dataset LINCS L1000 CMAP Chemical Perturbation Consensus Signatures
Set type: small molecule perturbation
Association: gene-small molecule associations by differential expression of gene following small molecule perturbation
Measurement: gene expression by L1000 assay

Increased expression (54):
HS2ST1, TGFBR2, MT2A, SYNGR3, PAK3, TRPM1, TFAP2C, SOX10, AFP, ERBB3, GLDC, CHPT1, CIAPIN1, RPS6KA3, WASHC4, LILRB5, INAVA, DSCAM, FMO1, MATN3, TNFSF8, RAB7A, RPL36AL, SLC3A1, CDH16,
ARHGAP6, MIR22HG, CCL25, CHRDL1, P2RX7, MAPKAPK2, BTN1A1, ADGRG6, CHD9, MT1HL1, DIAPH2, DUSP9, SAMHD1, SF3B4, PHACTR1, GULP1, TNFRSF10D, ECHDC3, TAPT1, WDR91, MS4A4A, STXBP3, RIMS3, CCL23, ZZZ3,
MTM1, APOH, ETV1, TFPI

Decreased expression (44):
- PAFAH1B3 (platelet activating factor acetylhydrolase 1b catalytic subunit 3)
- PDIA2 (protein disulfide isomerase family A member 2)
- ESR2 (estrogen receptor 2)
- EXT2 (exostosin glycosyltransferase 2)
- MAB21L1 (mab-21 like 1)
- CD44 (CD44 molecule (IN blood group))
- PRIM1 (DNA primase subunit 1)
- ACTN2 (actinin alpha 2)
- DTNA (dystrobrevin alpha)
- NDUFAF1 (NADH:ubiquinone oxidoreductase complex assembly factor 1)
- PDK2 (pyruvate dehydrogenase kinase 2)
- ZDHHC13 (zDHHC palmitoyltransferase 13)
- ANK1 (ankyrin 1)
- SIGLEC15 (sialic acid binding Ig like lectin 15)
- PAX6 (paired box 6)
- C8orf33 (chromosome 8 open reading frame 33)
- PNMT (phenylethanolamine N-methyltransferase)
- AQP4 (aquaporin 4)
- TRIM16 (tripartite motif containing 16)
- TCAP (titin-cap)
- SPATS2 (spermatogenesis associated serine rich 2)
- NSD2 (nuclear receptor binding SET domain protein 2)
- NSUN5 (NOP2/Sun RNA methyltransferase 5)
- AUTS2 (activator of transcription and developmental regulator AUTS2)
- DUSP13B (dual specificity phosphatase 13B)
- GPR45 (G protein-coupled receptor 45)
- MYLK3 (myosin light chain kinase 3)
- EFEMP2 (EGF-like fibulin extracellular matrix protein 2)
- TTC9 (tetratricopeptide repeat domain 9)
- RNF141 (ring finger protein 141)
- NGRN (neugrin, neurite outgrowth associated)
- COL8A2 (collagen type VIII alpha 2 chain)
- FUT2 (fucosyltransferase 2 (H blood group))
- PDS5A (PDS5 cohesin associated factor A)
- MAN1B1 (mannosidase alpha class 1B member 1)
- NSUN5P1 (NSUN5 pseudogene 1)
- LIN7C (lin-7 cell polarity scaffold C)
- SIX6 (SIX homeobox 6)
- RALBP1 (ralA binding protein 1)
- AFF2 (ALF transcription elongation factor 2)
- TXNL4A (thioredoxin like 4A)
- CKMT2 (creatine kinase, mitochondrial 2)
- ATP1A2 (ATPase Na+/K+ transporting subunit alpha 2)
- C1S (complement C1s)
